Organism: Homo sapiens
Source: Enrichr library LINCS L1000 Chem Pert
Set type: genes differentially expressed after treatment with a drug or compound
Resource: https://clue.io/

Up-regulated or higher (34):
- SLC39A14 (solute carrier family 39 member 14)
- HERPUD1 (homocysteine inducible ER protein with ubiquitin like domain 1)
- AKAP13 (A-kinase anchoring protein 13)
- CD55 (CD55 molecule (Cromer blood group))
- TGFBI (transforming growth factor beta induced)
- MEF2C (myocyte enhancer factor 2C)
- FN1 (fibronectin 1)
- LMO4 (LIM domain only 4)
- MT1HL1 (metallothionein 1H like 1)
- NRGN (neurogranin)
- KYNU (kynureninase)
- PMEPA1 (prostate transmembrane protein, androgen induced 1)
- LIMS1 (LIM zinc finger domain containing 1)
- IL6ST (interleukin 6 cytokine family signal transducer)
- ABAT (4-aminobutyrate aminotransferase)
- CD9 (CD9 molecule)
- CXCL1 (C-X-C motif chemokine ligand 1)
- CBLB (Cbl proto-oncogene B)
- CXCL2 (C-X-C motif chemokine ligand 2)
- RELB (RELB proto-oncogene, NF-kB subunit)
- CXCL8 (C-X-C motif chemokine ligand 8)
- CTSB (cathepsin B)
- HS2ST1 (heparan sulfate 2-O-sulfotransferase 1)
- SESN1 (sestrin 1)
- ICAM1 (intercellular adhesion molecule 1)
- SOBP (sine oculis binding protein homolog)
- TNFSF10 (TNF superfamily member 10)
- C2CD2 (C2 calcium dependent domain containing 2)
- EPS8 (EGFR pathway substrate 8, signaling adaptor)
- CEBPA (CCAAT enhancer binding protein alpha)
- CXCL3 (C-X-C motif chemokine ligand 3)
- TRPS1 (transcriptional repressor GATA binding 1)
- ACTN4 (actinin alpha 4)
- IGFBP5 (insulin like growth factor binding protein 5)

Down-regulated or lower (36):
TMSB15A, MYLK, KRT19, ZNF22, DEFB1, AQP3, ENPP2, FRZB, CALCA, MEIS2, CYP1B1, CEP15, ANXA4, CRYAB, SOX11, EPB41L3, CSRP2, DCLK1, TFAP2A, RARRES2, ADD3, IDO1, PLAAT4, SNAP25, PTN,
LSM5, NEFH, SATB1, KRT13, ARL4C, AUTS2, PLAC8, BEX1, STMN2, GNG11, TAGLN

Gene list: LJP005 MCF10A 3H-nilotinib-10
